Set: Gtf2i KO mouse GSE48790 sample 1451
Species: Mus musculus
Database: Enrichr library Gene Perturbations from GEO
Study: GSE48790
Set type: genes differentially expressed after knockdown, knockout, mutation or overexpression of the named gene
Resource: http://www.ncbi.nlm.nih.gov/geo/

Up-regulated or higher (265):
Cadps, Shisa2, 5730437C12Rik, Mctp2, Ahnak2, Tph2, Ugt1a10, Fbp1, Serpinb9g, Ramp3, Efemp1, Spic, Serpinb6c, Pla1a, Csf3, Tor4a, Mlh3, Ctsb, Ei24, Trim63, Ccdc122, Pcyox1l, Frs3os, Sox15, Havcr2, Cdkn1c,
Prom1, 2310043M15Rik, Mkrn3, Vstm2a, Hs1bp3, Ap1m2, Hopx, Zfp775, BC022687, Ptges, Gap43, Apcdd1, Cds1, A030001D16Rik, H3c15, Ctsk, Cd53, Nlrp4f, Notum, Lrrn3, Lrrc2, Pierce1, Vps26c, Ceacam1, Spta1,
Dgkk, H2bc23, Cd34, Prickle2, G6pdx, Spink1, AI467606, Gpa33, Gpnmb, Stmn3, Gm9918, Serpinb7, Nrn1, Crmp1, Ccng2, D630039A03Rik, AI504432, Mmp12, Cyp2f2, Rps6kl1, Wnt5a, AI607873, Gadd45a, Cbr3, Cd24a,
Platr4, Adrb2, Rgs2, Mmp1b, Insyn2b, Aldh3a1, Olr1, Crebrf, Ccl12, Sele, Lrrc34, Fnip2, Tst, Patl2, Cd38, Gjb5, Teddm3, Ldhal6b, Pramel13, Mymx, Ccl8, Mep1b, Clstn2, 2900093K20Rik, Eno2,
Prss12, Dkk2, Perp, Magec2, Gpx2, Sowahb, Timm8a2, Ppp1r14d, Stx3, Man1a, Pnma2, Chrna1, Clec2d, Ceacam20, Clec14a, Mrps6, Il15, Tenm4, Apobec2, Ccl11, Mapkapk3, Cyyr1, Gstt2, Mia, Otor, Plek2,
Ckmt1, Lrrc31, LOC100504708, 9330199F22Rik, S100a8, Mcf2, 4930526L06Rik, C030013E06Rik, Dpp7, 2410003I16Rik, Crabp1, Dusp4, Lhx2, Gm11783, Ppp1r3b, Bnipl, Angptl7, Aqp5, Gda, Gna15, Map2k6, Capsl, Penk, Rimkla, AI464196,
Celf5, Neurod1, Armcx1, Klf2, Pik3r1, Vav3, Galnt7, 9230114K14Rik, Cdkn2b, C3, Tbc1d2, Nceh1, Slc6a15, Ivl, Msrb2, Kmt5c, Grb7, Gch1, Igsf21, Prdm14, Akap19, Lpin1, C1qtnf2, 2810013P06Rik, Plin2,
Uap1l1, Mcpt8, Trim13, Ifitm6, Fmn2, Ccdc3, Ttpa, Pla2g7, Gpr83, Klhl24, Plekhd1, Esrp1, Pgbd5, Ctxnd1, Scd2, Rab20, Slc8b1, Ccdc160, Bmp2, Id4, Smpdl3b, Ank, Napepld, Rsph4a, Kcne4,
Mmp1a, Mt1, Cfh, Prl2c2, Slc5a3, Zbtb8a, Selenop, Try5, Agtr2, Mmp10, Unc45b, Sbk1, Cdc50b, E2f2, Bcat2, Tinagl1, Fbp2, Slc6a1, Klf15, Lilrb4a, Cd55, Cacna2d3, Tfpi2, Bhmt2, Hsd11b1,
1700097N02Rik, Dubr, Rhag, Pik3ip1, Ptger2, Syt9, H4c8, Smagp, Gchfr, Crispld1, Steap4, Tcstv2c, Hyal1, Cst6, Arg2, Mt4, Bnc1, Ca2, Fam181b, Nqo1, Mmp9, Gdf10, Cldn4, Ttc29, Aox1,
Rtn1, Kitl, Lipg, Ralgds, H3c14, Ddit4l, Elovl7, Nfe2, Arhgap6, Sema4a, Ptgs1, Meak7, Cma2

Down-regulated or lower (335):
Nuak2 Cavin3 Ifi47 S100g Plcxd2 5730409N24Rik Slco4a1 D15Wsu126e 4930503E14Rik Loxl2 9930031P18Rik Lox Tex13b Kctd11 Ccdc68 Pth1r Cxcl14 Il11 Cdkn3 Nexn Marveld2 Irag1 Zdbf2 Ccl5 Phlda1
Tgfb2 Rgcc Foxc1 Rictor 1700013H16Rik Ankrd1 Gvin1 Fgfbp1 D17Ertd165e Col1a2 Egr3 Cxcl15 Rpl31-ps17 Sorbs1 Rcan1 Slc1a6 Nuak1 Fermt2 Noct Nefm Fmod Ehbp1l1 Eprn Rnd1 Arsi
Dnah7b Tex11 9030425L15Rik Tnfrsf11b Coq10b Gm15085 Dcaf8l Cavin4 Prkd1 Il15ra C80998 Ifi27 Adamts5 Gadd45g Plscr2 Snai3 A130040M12Rik Csrp1 Mustn1 Ltbp2 5033430I15Rik Lrrc15 Xist C130075A20Rik Pdlim5
Thbs1 Pkdcc Oasl1 Pdgfrl H2-T23 LOC100505027 Fxyd1 F630007L15Rik Itga5 9630050E16Rik Gpr176 LOC552901 Lurap1l Stbd1 Mylk Apom Myl9 Errfi1 Vegfa Srgn Mfap5 Cdc42ep3 Adam19 Tagln Cubn
Hspa1b Msc Tpm1 Mfrp 9430091N11Rik Gm1140 Ccn4 Ptchd4 Igtp Gm17501 Asb5 Magea6 Cyp4a12a Snhg3 Cthrc1 Crlf1 Adamts6 Aspn Fst Folr1 Egr1 Sbspon Filip1l Plagl1 Tdrkh
Prss23 Fhl2 2010300F17Rik Zswim6 Magea13 Krt18 Dusp5 Maff Rhoj Il1rn Foxs1 Gm19966 Ccdc80 Ercc6 Bach2 Rassf6 T Ppbp Lif Aspa Cnn2 Mir22hg Tgfb1i1 Vasn Prkab2
Tex12 Gbp3 Adamtsl3 D230019N24Rik Xlr5a Nedd9 Ret Slc25a31 Oas1a Crim1 Platr30 Sox17 Cxcl12 Bpgm Snhg14 Trim47 Usp18 Adam12 Agtr1a Gm9706 Ifih1 BC010981 Col14a1 Gjb2 Magea8
Rbmy Magea14 DXErtd242e Gml2 Csrnp1 P4ha3 Cyp2c55 Epyc Il6 Rasal2 Edn1 Zfp469 Gadd45b Abi3bp Col5a2 Fam20a Atp8b1 2900011L18Rik Sfrp4 Dnajb4 LOC73899 Pramel3d Gpat3 A130012E19Rik Prss35
Egfl6 Mgll Nr4a1 Tnc 2410006F04Rik 1700019A02Rik Nrep Col12a1 Zic1 Ddx60 Plp1 1700108F19Rik Rpl21-ps10 Acta2 Adm Pramel7 Cd200 Lama1 Ccl9 Rtl3 Lmod1 2310076G05Rik Sema4f Clcf1 Serpinb6b
Nppb Pwwp4a Dppa3 3830403N18Rik Tgtp1 Nipal1 Cox7b2 Fos Fam241a Ttc9 Col11a1 Taf7l Vgll3 Amotl2 Trim30a 9630023C09Rik F3 Ptx3 Chsy3 Ptgs2 Nes Ms4a4d 1110006E14RIK Pappa Flnb
Bmpr1b Tgfb3 Irf7 Pitx2 Plekhg2 Isg20 Gbp2 Baz1a Pdlim4 Hprt1 Fstl3 Fgl2 Egr2 Cxcl9 Plac8 Magea5 Sphk1 Col1a1 Actg2 Gm15867 9330156P08Rik Ogn Smtnl1 Nts Hbegf
Mfap4 Myom1 Foxc2 Xlr3b Shroom4 Cspg4 Lpl Epha3 Lims2 Rsad2 Has2 Tnfrsf12a Cnn1 Ccn1 Unc5c Dnmt3l Fat4 Isg15 Inhba Aoc3 Gja4 Serpine1 Plaur Acta1 Aass
Col8a2 Ifi27l2a Zfp934 Ereg Mx1 Syde2 Srpx Ntf3 B830012L14Rik Tspan2 Fhl1 Nmi Rhox2a Xlr4c Ccn2 Cyp26a1 Npas4 Fbn2 Rspo2 Phldb2 Ifit3 Cxcl10 Avpr1a A930035D04Rik Mir100hg
Vcl Eef1akmt2 Myo7a Frmd6 Samd4 Rgs4 Tnmd Ifi205 Hmcn1 Srf
